Organism: Homo sapiens
Source: Enrichr library RNAseq Automatic GEO Signatures Human
Set type: genes differentially expressed between conditions of a GEO RNA-seq study

Up-regulated or higher (250):
A2ML1, ABI3BP, AC009060.2, ACSF2, ACSS3, ADAMTSL4, ADGRG6, ADRB2, AHNAK, AJUBA, AK4, AKT3, ALDH1L2, AMOTL2, ANKUB1, ANO6, ANXA8, APOE, ARHGAP23, ARHGAP29, ARHGEF10, ARK2C, ARRDC4, ATP2B4, ATRNL1,
AXL, BMP4, C1QTNF1, C1R, C1S, C22orf23, CA9, CAPNS2, CAV1, CAV2, CCL20, CCN1, CCN2, CD59, CDH11, CELF2, CERCAM, CFB, CHL1, CILP, CLIC3, CLIC4, CNN3, COBL, COBLL1,
COL17A1, COL4A5, COL5A2, COL8A1, CRELD1, CRIM1, CTD-2132N18.3, CXCL6, CYB5R1, CYBRD1, DEFB1, DHRS1, DIXDC1, DLC1, DNAJB5, DSE, DSG3, DUSP7, EDAR, EDN1, EFEMP1, EFEMP2, EFS, EGFR, EGLN3,
EHD2, ENO1, ERC1, ERO1A, ETHE1, ETS2, F2R, FBXO2, FDCSP, FDPS, FGF11, FJX1, FKBP14, FLII, FLRT3, FST, FSTL1, GAA, GAS1, GDA, GJA1, GLIS2, GPC4, GXYLT2, HAS3,
HLA-V, HSPG2, IFITM2, IFITM3, IFNGR1, IGF2BP3, IGFBP2, IGFBP3, IGFBP4, IGFBP7, IL1RAP, IL20RB, INPP5D, IRF6, JAG2, KANK1, KCNJ5, KCNS1, KLF10, KRT14, KRT16, KRT18, KRT4, KRT6A, KRT6B,
LAMA5, LAMB3, LAMC1, LAMC2, LATS2, LAYN, LEPR, LGALS1, LGALSL, LHFPL6, LIMCH1, LMO3, LOX, LPAR1, LPAR3, LSM12P1, LTBP2, MATN2, MIF, MMP10, MMP2, MSLN, MSRB3, MT1X, MTSS1,
MXRA5, MXRA7, NAV2, NDRG1, NFIB, NREP, NUPR1, OSMR, P4HA1, PALLD, PALM2AKAP2, PAPSS2, PCDH19, PDGFC, PDZK1IP1, PF4V1, PGF, PGK1, PGLYRP4, PI3, PIK3IP1, PKP1, PKP2, PLK2, PLOD2,
PPFIBP1, PPP1R13L, PPP1R14C, PPP1R3B, PROSER2, PRSS23, PSG6, PTAFR, PTPN14, PTPRQ, PYGL, RAB30, RAB31, RECK, RHCG, RNF144B, RNF43, ROBO2, RPL27, RPL39, RPL9, RPS10, RPS18, RPS19, RPS2P5,
RPS5, S100A7, S100A8, S1PR5, SARS1, SCD5, SCN4B, SEMA6A, SERPINA3, SERPINB7, SERPINE1, SERPINF1, SERPING1, SETBP1, SH3BP2, SH3RF2, SHANK2, SIAH2, SIDT2, SKP2, SLC12A4, SLC16A1, SLC2A1, SLC6A8, SLC7A1,
SLC7A2, SMARCA1, SNHG32, SPARC, SPRR2D, SRGN, STC1, SULF1, TDRP, TENM2, TENT5B, THSD4, TMEM139, TMEM40, TNS1, TRO, TUBA4A, TUBB6, TXNIP, UBE2E2, ULK2, VIM, WDR91, YAP1, ZNF185

Down-regulated or lower (250):
GSTA2, KLK13, AGFG2, KANK2, UTP20, MDK, UNC13B, FAM131B, REXO1L1P, CYP1A1, TOP2A, FCMR, BMF, SLC9A4, EGFL8, CMYA5, LRRC4, IFIT1, TMEM106B, PRR15, FAM241A, BDH1, FER1L6, THSD7A, COXFA4L3,
NDRG4, CDT1, GPAT4, MCF2L2, DUSP10, RP11-577H5.5, TMEM178B, MUC16, HERC6, MUC5AC, ACSM2A, PNLIPRP3, CEP78, RP4-539M6.19, ITM2C, HS3ST3B1, CLEC7A, PRKAR2B, AKR1B1, CA13, ARRDC2, RESF1, CFAP54, SLC6A20, KCNB1,
RANBP10, G6PD, CTAGE15, SPDYE2, GPRC5B, AMTN, ZNF10, CEP55, C2CD3, ZNF562, KCNE3, SCGB1A1, TBC1D8B, CENPF, CYB5R4, ZNF559-ZNF177, CNKSR3, CEACAM5, IMPA2, CTSH, KLHL24, FOXC1, LRAT, DHRS9, NRP1,
L2HGDH, BICDL2, CNTNAP3B, RP11-313J2.1, DPP4, FZD3, CHRNA7, HCAR1, SLC7A8, RAB37, PEG10, SLC16A7, PGPEP1, SQSTM1, CYP2F1, MUC20, STEAP4, CYB5R5, EREG, UNC5D, SAMD9, ASTN2, SPHK2, HPGD, ST8SIA4,
FUT2, GULP1, ARRB2, RASEF, GK, LBH, TMPO, ALDH3A1, NCR3LG1, LGALS8, ANTXR1, TBC1D16, SPOCK1, SPON2, ATP10B, FGF13, KIF13B, MECOM, HMCN1, AKR1C1, FASTKD1, ADAMTSL3, ERMP1, CYP4X1, ARG2,
KLK6, CTD-2545G14.7, SHISA2, PRSS37, ITPK1, CNTNAP2, ZNF117, NRCAM, CYSLTR1, ITGB8, KALRN, BPIFA2, CARD6, PSAP, RRM2, SLC5A5, TACC2, MLPH, INPP4B, SLC20A1, LYZ, DYRK2, GALNT6, SOX21, TMEM37,
NPIPA7, EML5, FRK, PAPPA, HAS2, RPAP2, TMTC1, SYTL2, CYP1B1, CAPN13, CRACR2B, MARCKSL1, RP11-435I10.4, RDH10, EPS8, ADAMTS9, CYP4F3, ANKRD36C, GRAMD1B, MANSC1, SERINC5, IL19, PCDH9, LHFPL2, ATP6V0D2,
TMEM212, ZFP91-CNTF, ODF2L, SLC45A4, PCDHAC2, NT5C2, GALNT12, MKI67, SRD5A3, DUSP5, POU2AF1, GOLM1, MRNIP, GTF2IRD1P1, CYP4F12, SORT1, CYP2B7P, ADI1, HDAC1, ADAM23, TMPRSS2, ALDH1A3, MSMB, ALOX12P2, STRA6,
SPP1, CNP, DTNA, ACAT1, ORC4, FAM3C, GDPGP1, CIT, RASGEF1B, MIPOL1, MARCHF3, KIAA1328, ABHD2, IL33R, TLCD1, MIA2, ALOX15, WNT7B, PLEKHA7, BUB1, CTSA, CYP2T1P, ATP9A, CILK1, GPX2,
CIITA, ATOSA, DPY19L2P1, KIF11, CNTNAP3, SEMA5A, ME1, EEIG2, FAM111A, ERN2, CYP26A1, TJP3, AKR1C2, RAB15, DUSP4, PLA2G10, ABHD3, GDF15, BCL2L11, B3GNT7, PLAU, SBK1, NPIPB4, CENPW, ALG1

Gene list: Bronchosphere Cultures Bronchiolar Epithelial GSE61626 1
Study: GSE61626
